Gene set: CPC014 SKB 24H-BRD-K19540840-10.0
Species: Homo sapiens
Database: Enrichr library LINCS L1000 Chem Pert
Set type: genes differentially expressed after treatment with a drug or compound
Resource: https://clue.io/

Up-regulated or higher (61):
ARMC6, NRSN2, EIF4EBP1, NAXD, IL6ST, NMRK1, ARHGEF18, EPB41L1, RPL39L, CRK, IL1R1, CDV3, NR4A3, ERG28, AHCYL2, P2RY14, CRKL, NOTCH1, AP1S1, P2RY2, KIF22, GTF2H2B, IL12A, CLCN7, RNF34,
ZNF821, GHR, ZNF83, INVS, NRTN, MVB12B, ALDOA, ADRB3, KLHL20, TP53BP1, TRIM13, CYLC1, CTTN, USP7, ACAT2, AKT3, PLP2, CDK2, ESR1, CBFA2T2, CRISP3, COL1A1, NR3C1, CAD, ABCE1,
ATP6V0E1, CLEC16A, CLEC1B, INPP5D, CMAS, KCNQ1, BTD, DSG2, INE1, CEACAM5, ALDH9A1

Down-regulated or lower (54):
ACSBG1, ADCY2, AKT1, ALDH7A1, ALG12, ANKRD36BP2, ARHGAP25, ASIC2, ATG3, BAD, BLCAP, BLOC1S1, CA4, CACNA1I, CACNB1, CALM1, CCL18, CDK10, CDK12, CDKN2D, CEP131, CEP57, CHD8, CHRNA4, COX7C,
CPNE6, CRB1, DNAJB4, DNASE1L3, ECEL1, EPAS1, FAM149B1, FOSL1, GAPDH, GNAI3, GOLGA2, GRN, GTF2E2, H2BC8, HDAC6, HLA-DMA, IDH2, IFNA2, JPT2, LINC01565, LMF2, NRG1, OTOF, PIGB, POP4,
PPIL2, RAB11FIP2, RENBP, SLC5A6
